Set: Ruxolitinib
Species: Homo sapiens
Database: Harmonizome dataset DeepCoverMOA Drug Mechanisms of Action
Link: https://pubchem.ncbi.nlm.nih.gov/compound/25126798
Set type: drug perturbation
Association: gene-small molecule associations by differential expression of gene following small molecule perturbation
Measurement: protein expression by mass spectrometry

High expression (100):
FBRSL1, CLK1, GNB5, CEP290, CCNL1, PIGW, MKNK2, CREBZF, RUNX3, HOOK2, DDX60, OASL, CCNL2, DUSP4, SERINC5, KBTBD8, NRP1, PLD6, ACAD11, KMT2B, PBX3, ODC1, VDR, CBR1, PIP,
FOXC1, DCAF15, TFCP2L1, TEC, KLF13, SF1, PEX19, ORC1, TBX3, ABTB1, H3C15, TEPSIN, SLC45A1, MACIR, RANBP6, UBE2E2, NDFIP2, FOXO1, ZNF799, DCLRE1C, GRB7, ULK1, RABAC1, APOB, PRELID3B,
ERBB3, FAM133B, LCORL, ZNF503, PGRMC1, RPP21, FCF1, ITPRIP, ZNF616, CCN2, SNAP91, CLK3, IQSEC2, RBMXL3, SAP30BP, ETV5, HACE1, PRPF3, CPEB3, ITPR2, FARS2, GTPBP8, TRIM68, MYL9, JPH1,
MTF1, TMEM242, APOE, CYP27B1, GATAD2A, SMAD9, SESN2, SEZ6L2, CYP4F22, DST, ZKSCAN2, ONECUT2, AKTIP, PLIN2, CPN1, NOTCH3, OTUD3, CRY1, RBL2, CYTH3, PTBP2, HOXA7, LMBRD1, UBE2W, KIFC3

Low expression (98):
- UNC93B1 (unc-93B1 regulator of TLR signaling)
- MLXIPL (MLX interacting protein like)
- NR1D1 (nuclear receptor subfamily 1 group D member 1)
- F3 (coagulation factor III, tissue factor)
- MZT2B (mitotic spindle organizing protein 2B)
- B4GALNT1 (beta-1,4-N-acetyl-galactosaminyltransferase 1)
- LAMB2 (laminin subunit beta 2)
- SERPINE1 (serpin family E member 1)
- LTAP1 (lipid transport auxiliary protein 1)
- BORCS7 (BLOC-1 related complex subunit 7)
- JUN (Jun proto-oncogene, AP-1 transcription factor subunit)
- PPP1R14C (protein phosphatase 1 regulatory inhibitor subunit 14C)
- CSRP2 (cysteine and glycine rich protein 2)
- DSTYK (dual serine/threonine and tyrosine protein kinase)
- RND3 (Rho family GTPase 3)
- WDR20 (WD repeat domain 20)
- KLK6 (kallikrein related peptidase 6)
- ABLIM2 (actin binding LIM protein family member 2)
- POLI (DNA polymerase iota)
- RHOBTB3 (Rho related BTB domain containing 3)
- LTBP3 (latent transforming growth factor beta binding protein 3)
- SON (SON DNA and RNA binding protein)
- TBC1D30 (TBC1 domain family member 30)
- ZFYVE19 (zinc finger FYVE-type containing 19)
- CCDC90B (coiled-coil domain containing 90B)
- AP1S2 (adaptor related protein complex 1 subunit sigma 2)
- SLC12A4 (solute carrier family 12 member 4)
- TRAF4 (TNF receptor associated factor 4)
- SCD (stearoyl-CoA desaturase)
- FCSK (fucose kinase)
- PAWR (pro-apoptotic WT1 regulator)
- CUEDC1 (CUE domain containing 1)
- TRABD (TraB domain containing)
- E2F2 (E2F transcription factor 2)
- SAMTOR (S-adenosylmethionine sensor upstream of mTORC1)
- UNC13D (unc-13 homolog D)
- HECW1 (HECT, C2 and WW domain containing E3 ubiquitin protein ligase 1)
- SLCO4A1 (solute carrier organic anion transporter family member 4A1)
- RPLP1 (ribosomal protein lateral stalk subunit P1)
- MAP3K6 (mitogen-activated protein kinase kinase kinase 6)
- SAPCD2 (suppressor APC domain containing 2)
- C6orf62 (chromosome 6 open reading frame 62)
- ARHGAP23 (Rho GTPase activating protein 23)
- PLOD2 (procollagen-lysine,2-oxoglutarate 5-dioxygenase 2)
- LAMA5 (laminin subunit alpha 5)
- COA4 (cytochrome c oxidase assembly factor 4 homolog)
- MYO9A (myosin IXA)
- PAM (peptidylglycine alpha-amidating monooxygenase)
- TRMO (tRNA methyltransferase O)
- SYDE1 (synapse defective Rho GTPase activating protein 1)
- UBQLN2 (ubiquilin 2)
- ZDHHC2 (zDHHC palmitoyltransferase 2)
- BHLHE40 (basic helix-loop-helix family member e40)
- COL18A1 (collagen type XVIII alpha 1 chain)
- ATF6B (activating transcription factor 6 beta)
- RABL2A (RAB, member of RAS oncogene family like 2A)
- PRMT2IP (PRMT2 interacting protein)
- ENTR1 (endosome associated trafficking regulator 1)
- PGLS (6-phosphogluconolactonase)
- ANGPTL4 (angiopoietin like 4)
- CPA4 (carboxypeptidase A4)
- CTHRC1 (collagen triple helix repeat containing 1)
- DDX11 (DEAD/H-box helicase 11)
- POMGNT1 (protein O-linked mannose N-acetylglucosaminyltransferase 1 (beta 1,2-))
- CD109 (CD109 molecule)
- SEMA3C (semaphorin 3C)
- H1-2 (H1.2 linker histone, cluster member)
- MIB2 (MIB E3 ubiquitin protein ligase 2)
- BCAR3 (BCAR3 adaptor protein, NSP family member)
- HYKK (hydroxylysine kinase)
- ITGA3 (integrin subunit alpha 3)
- LYPLAL1 (lysophospholipase like 1)
- RNF149 (ring finger protein 149)
- NMRK1 (nicotinamide riboside kinase 1)
- ABCA2 (ATP binding cassette subfamily A member 2)
- SLC2A13 (solute carrier family 2 member 13)
- PCSK9 (proprotein convertase subtilisin/kexin type 9)
- PLEKHN1 (pleckstrin homology domain containing N1)
- ANO8 (anoctamin 8)
- ASB1 (ankyrin repeat and SOCS box containing 1)
- CCND1 (cyclin D1)
- TOR1AIP2 (torsin 1A interacting protein 2)
- TICRR (TOPBP1 interacting checkpoint and replication regulator)
- CALB2 (calbindin 2)
- ANTXR1 (ANTXR cell adhesion molecule 1)
- CD151 (CD151 molecule (Raph blood group))
- TGOLN2 (trans-golgi network protein 2)
- CTDSPL (CTD small phosphatase like)
- ERVMER34-1 (endogenous retrovirus group MER34 member 1, envelope)
- RSL24D1 (ribosomal L24 domain containing 1)
- GPC1 (glypican 1)
- FDFT1 (farnesyl-diphosphate farnesyltransferase 1)
- CEP112 (centrosomal protein 112)
- TTN (titin)
- FADS1 (fatty acid desaturase 1)
- CEP55 (centrosomal protein 55)
- RECQL4 (RecQ like helicase 4)
- AXL (AXL receptor tyrosine kinase)
